Organism: Homo sapiens
Source: Enrichr library L1000 Kinase and GPCR Perturbations
Set type: genes differentially expressed after knockdown, knockout, mutation or overexpression of the named gene
Resource: https://clue.io/

Up-regulated or higher (300):
GFUS, CPSF4, TSBP1, GAPDH, NRAP, MYO7B, HPS1, SP3P, HNF4A, APBA3, SDHB, SPTBN5, ACSL6, LRP6, TTC27, MTRF1L, CGREF1, MKS1, GPR22, SUGP2, GABRA6, POFUT1, RNF32, DMAC2, PCDHGA1,
RAB40A, POU6F2, MYLK3, OR12D2, MBL1P, EFNA4, ZIC4, LOC729164, ATG10, TACR1, DAB1, SLC6A2, IZUMO4, KIR3DS1, PRR15L, PPP1R3A, ZBTB1, FAM13C, RPS29, ATP2B3, MTMR10, SLC25A16, KIR2DS4, KLF8, BCKDHB,
C9orf40, CHRNB3, KIR2DS2, SEC14L5, PAX8, TBX6, DYRK1A, SIGLEC6, PPIA, RUNX1, WNT8B, TNK1, SLC5A7, SPATA31C2, TRAP1, PRO2012, FGF20, LOC100130331, PRX, DMWD, PGAM2, ZNF550, AKAP5, AKAP4, ICA1,
IFT54, LDHB, THPO, NRG2, HABP4, PDE6B, FSCN2, LOC1720, SLCO1A2, RPS14, PVR, LOXL1, SULT4A1, AKIRIN2-AS1, KDM4D, ZSWIM1, GOLGA6A, TFPT, CEBPA, SCN2B, DELEC1, ZXDB, ADAM22, MAP3K9, OTUD7B,
ZNF235, ACTG1, MCM3AP, SLC27A3, MGAT3, ALDOAP2, NENF, ZNF79, RPL7A, CCDC144A, GP6, DMC1, PLA2R1, TMEM209, NOTCH1, MKRN3, OR2H2, SPO11, MARK1, KNL1, FSHR, TMEM8B, MYL9, PLEKHG3, KRT19P2,
SH3BP5, KIF26B, KIAA0509, GRIN2B, PMFBP1, SOX14, HACL2, URB1, NECTIN1, MSH4, LOC100294145, CAPN11, RPL13A, LARGE1, WDR62, KIF1A, ZNF74, GAN, KRTAP9-9, IL23A, VIM, HECTD4, ADO, TLE6, CDK1,
RPS6KA6, CHST10, FGF3, MRPL12, ZNF484, HNRNPA3P1, ZNF696, PHF24, FLNC, TSPY1, PLSCR2, KIR3DL1, MYF6, PCBD1, CLCN1, PFKL, RSU1, HOXD9, TRMT9B, MCF2, AP4E1, RIT2, BTRC, LOC646934, ARHGEF10,
KRTAP2-4, MED25, CCT8L2, MORC1, SCIN, RPL24, GRIN2C, PCNX2, MUS81, ADCK2, SMIM14, BCL2, HLCS, LOC400084, ADI1, PSG1, OR3A2, TFDP1, CDKL5, SFRP5, COLEC11, VSX1, HTN1, PCDHGB6, SLC2A1,
ANKS1B, PCDH11X, KRT36, GPATCH4, SPATA31F2P, NRXN2, NUDT7, NPY2R, RELB, TMLHE, ZNF471, HUNK, CAD, POMT2, SLC9A5, VIP, POLR2A, OPRM1, KIR2DS1, POFUT2, NSUN7, GRID2, SCARB1, DUX4L8, KCND2,
PRSS23, CIB2, TRIM10, KIR3DL3, RECQL5, LAMA1, ZNF816, ANKRD34C, ZNF749, ASCL2, ATP1B4, MROH9, IFNA6, ZNF223, DPM2, S100A6, PIK3R4, CEP250, FAM182B, LOC100131298, GPR157, RASGRF1, TRAPPC10, CD8B, LUZP2,
IDUA, SCN10A, PRDM9, TTLL5, RBPJL, GPR32, UNC5C, PCDHA2, NCR3, ASMT, CCT8, RPS3, LOC100287483, MLL4, NEU2, PP14571, SLC11A2, ADRA1A, HERC2P3, PAX4, KIR2DL2, DRD3, PDHX, RNASEH1, INPP5E,
TAS2R7, HTN3, ST6GALNAC2, RFX3, ADCY10, TECTA, HS3ST3B1, SETD4, NPHP1, SRF, GSTM4, NFIL3, PVT1, ZNF442, MAGEA8, ZNF197, PHAF1, HSD17B10, AURKB, RPS15, ZNF355P, GRM7, RAB40AL, RPS19, LHCGR

Down-regulated or lower (300):
CHMP3, CHIA, DNAJC8, IL25, USP33, MAP4K2, CST8, HERC3, GGA2, PITX1, AAAS, GH2, RBM48, CDHR2, PRY, OTUB1, GIT2, DRD2, TERF2IP, NUP62CL, BECN1, RNF40, TMEM143, RIC3, MAPK4,
CUL4B, PSMF1, LHX5, PAAF1, TYW1, POP4, ATP5MC2, GTPBP1, ABCD1, FBXW4P1, THRA, PPIEL, PAX9, GHRHR, ABO, CCKAR, SNAPC3, MAGEB4, QRICH1, ILK, NRL, LIMK1, ATP4B, NUP98, NDUFAF5,
AARS1, CCDC82, CHRNA6, NTAN1, SKP1, PPP2R1B, ZNF493, FRMPD4, SRSF1, GFM1, CRYGA, TRIM46, OR1F2P, AMELY, TWF2, NFATC4, YTHDC1, RFC1, USP22, DNAAF8, SCAND1, TRAV8-3, CBLIF, OR10C1, CTNNBL1,
SEMA6B, CYSLTR2, CRYBA4, UFSP2, RPS3A, MUSK, DTX3, PTGDR2, MAML3, KRT37, RPS6KA3, ODAD2, TAOK2, KIR3DX1, CUZD1, RAP1A, DKFZP434C153, MAP3K10, MTAP, AANAT, PSTPIP1, ZNF771, ACKR2, SGF29, CDH9,
DGCR5, CAMSAP2, LARP4, H1-3, LATS1, WNT1, ALX4, RPL39, TPSD1, PSIP1, SIGLEC7, UBXN1, CASP4, MGAT5, TBL2, SLC35B1, GRM2, CC2D1A, NTN1, CASR, HCG4B, PSORS1C1, PKIG, KCNA3, NOS1,
CHD2, VPS28, NKIRAS2, LHX3, AMPD3, DSTNP2, VPS33A, DYNC2LI1, NUP88, AIPL1, PDE7B, DRG2, RPL7, HLA-DOA, SEMA7A, TBP, THTPA, YY2, COX8A, INE1, PLK3, LBR, NCOA3, RPL23A, STAT3,
PCMT1, TRAIP, TRAFD1, TRIM48, DOC2B, FBXO22, CDADC1, ADGRV1, RPS23, LOC100506571, GAD2, THNSL1, BRS3, NUMB, FSHB, RPS12, ATP4A, HRH3, CHMP4A, NCR1, ARAF, ATXN8OS, CAMK1G, NUBP1, COL13A1,
APOL5, ATAD5, SEMA3E, C14orf93, MAGEC3, SIK3, BAZ2A, TSSK1B, HMHB1, ZNF609, UBAP2L, PRKACA, TDRKH, C12orf43, MYCBP, MYT1L, GOSR2, CCDC70, ZBTB7C, CRHR1, TLR7, NOVA2, OSBP, CACNA1C, NCOR2,
VIPR2, ATRN, PRAMEF12, P2RX2, CIITA, ZNF589, IRAK4, RSPH14, TARDBP, NFKB2, ASB8, SSTR2, NFX1, KRT32, GP9, GRIK3, H3C2, ZNF143, SUZ12, ZMAT5, CCDC30, RAX, CHD5, FUBP1, BAZ2B,
PIAS1, CRNKL1, PRR34, SYNGR4, DRP2, IER3, KMT2D, MAP4K1, IDH3B, MAGT1, KCNC3, PIN1P1, TULP1, RPSA, RBM12B-AS1, CD180, CHRNA4, OLAH, ZNF221, ST8SIA3, ANKRD36, ERBB3, PDE1B, ENOX2, GPR31,
SLC25A42, NRF1, SPAG7, C2CD2L, RPS13, H4C6, ACTR8, MON2, CACNA1B, HTR1D, ZFR2, PARP1, GNRHR, LOC80054, NAALADL1, PSMD9, RPN1, TOMM70, MAP2K4, P2RX6, TUBD1, CACNA1E, MAP7D3, PCDHA3, SPINT3,
SLC25A21, FBXW10B, LOC145678, SLC8A1, CRTC1, UBOX5, FARS2, FOXN1, SEC24D, DHX38, TBX5, OBSCN, CD4, DRAP1, RREB1, TSHB, HTR7P1, ARHGEF2, CWC25, PTPRA, TNFAIP8, MIF, SDF2, CDC40, USH2A

Gene list: GPRC5A knockdown 96h A375
